Organism: Homo sapiens
Source: Enrichr library LINCS L1000 Chem Pert
Set type: genes differentially expressed after treatment with a drug or compound
Resource: https://clue.io/

Up-regulated or higher (46):
BID, COL1A2, BAG3, CEP104, ASAP2, PMS2P5, ZFAND5, GNAI3, SULT1E1, GPRASP3, NRG1, PARD3, IQCH, CASP1, LOX, PTPN13, NAP1L1, DRAM1, NPR2, KAT7, NUP42, FAM234B, OTOF, LSM14A, DPYSL3,
CLCNKB, PPIC, PPIB, DCTD, CLEC16A, CNTNAP2, DDX60, LRP3, NSUN6, ATP5F1D, AAGAB, ALOX5AP, KIF15, HAUS5, PPOX, PPID, TGFB3, PNLIPRP2, ASAH1, ADD3, LDB3

Down-regulated or lower (24):
HESX1 SLC38A6 SIKE1 AKAP8L ARHGAP25 CD24 PTMA ZNF593 ADGRB2 NR4A2 TRIM13 AK2 AGRN FLT1 ABCD3 C3 AGL SMYD3 BLOC1S1 SSTR3 ITGB5 FKBP4 MRPS16 DHRS2

Gene list: CPC014 SKB 24H-BRD-A80574334-10.0
